CPC006 VCAP 24H-niguldipine hydrochloride-10.0
Homo sapiens, Enrichr library LINCS L1000 Chem Pert

Set type: genes differentially expressed after treatment with a drug or compound
Resource: https://clue.io/

Up-regulated or higher (20):
- KCNJ5 (potassium inwardly rectifying channel subfamily J member 5)
- CDC14B (cell division cycle 14B)
- FOXG1 (forkhead box G1)
- CCKBR (cholecystokinin B receptor)
- SASH3 (SAM and SH3 domain containing 3)
- ADH5 (alcohol dehydrogenase 5 (class III), chi polypeptide)
- NOTCH1 (notch receptor 1)
- BATF (basic leucine zipper ATF-like transcription factor)
- CRY2 (cryptochrome circadian regulator 2)
- DSG2 (desmoglein 2)
- AASS (aminoadipate-semialdehyde synthase)
- ITGA8 (integrin subunit alpha 8)
- MLNR (motilin receptor)
- AKT1 (AKT serine/threonine kinase 1)
- ABCC6 (ATP binding cassette subfamily C member 6)
- HIP1R (huntingtin interacting protein 1 related)
- CRTC3 (CREB regulated transcription coactivator 3)
- NAXD (NAD(P)HX dehydratase)
- SGF29 (SAGA complex associated factor 29)
- GTF2E2 (general transcription factor IIE subunit 2)

Down-regulated or lower (14):
- BAD (BCL2 associated agonist of cell death)
- BTD (biotinidase)
- CALY (calcyon neuron specific vesicular protein)
- CCND3 (cyclin D3)
- CILP (cartilage intermediate layer protein)
- CRCT1 (cysteine rich C-terminal 1)
- DAXX (death domain associated protein)
- GM2A (ganglioside GM2 activator)
- IL27RA (interleukin 27 receptor subunit alpha)
- SMC4 (structural maintenance of chromosomes 4)
- ZNF821 (zinc finger protein 821)
- ZNF83 (zinc finger protein 83)
- ZNF862 (zinc finger protein 862)
- ZNF91 (zinc finger protein 91)
